Organism: Homo sapiens
Source: Enrichr library LINCS L1000 Chem Pert
Set type: genes differentially expressed after treatment with a drug or compound
Resource: https://clue.io/

Up-regulated or higher (35):
AAK1 ABCC5 ALDH4A1 ALX3 ANAPC5 ARFGEF1 ATP2B1 CACNG5 COMMD8 CYP2E1 DCAF11 DSG2 DTX2 ETV2 FERMT2 FOXC2 GABBR2 HTR5A ICAM2 ID4 IGF2BP2 ITCH JPT2 LEPR NAXD
NRG1 PNP POLR1HASP PTPRO RTN3 STK38 TAF1A TNFAIP8 ZNF10 ZNF862

Down-regulated or lower (31):
- ACOT13 (acyl-CoA thioesterase 13)
- AKT3 (AKT serine/threonine kinase 3)
- ASB1 (ankyrin repeat and SOCS box containing 1)
- ATP5MJ (ATP synthase membrane subunit j)
- BAD (BCL2 associated agonist of cell death)
- CD47 (CD47 molecule)
- CD86 (CD86 molecule)
- CDKL5 (cyclin dependent kinase like 5)
- CENPM (centromere protein M)
- CHD3 (chromodomain helicase DNA binding protein 3)
- DAXX (death domain associated protein)
- FAM215A (family with sequence similarity 215 member A)
- GPR25 (G protein-coupled receptor 25)
- GRN (granulin precursor)
- GTPBP4 (GTP binding protein 4)
- HROB (homologous recombination factor with OB-fold)
- JMJD6 (jumonji domain containing 6, arginine demethylase and lysine hydroxylase)
- MVB12B (multivesicular body subunit 12B)
- OXCT1 (3-oxoacid CoA-transferase 1)
- PIN1 (peptidylprolyl cis/trans isomerase, NIMA-interacting 1)
- PSME2 (proteasome activator subunit 2)
- RPN1 (ribophorin I)
- SNCA (synuclein alpha)
- STAT5B (signal transducer and activator of transcription 5B)
- TJP1 (tight junction protein 1)
- ZNF783 (zinc finger protein 783)
- ZNF787 (zinc finger protein 787)
- ZNF79 (zinc finger protein 79)
- ZNHIT2 (zinc finger HIT-type containing 2)
- ZNHIT3 (zinc finger HIT-type containing 3)
- ZNHIT6 (zinc finger HIT-type containing 6)

Gene set: CPC016 MCF7 24H-wortmannin-10.0
